Organism: Homo sapiens
Source: Enrichr library Diabetes Perturbations GEO 2022
Set type: genes differentially expressed in disease samples or models against controls
Resource: https://appyters.maayanlab.cloud/#/Gene_Expression_T2D_Signatures

Down-regulated or lower (176):
A1BG, AASS, ABCC4, ABCG5, ABHD2, ACMSD, ACTG1, ADGB, AGXT, ALDH1B1, ALDH3B1, ALPL, APRT, ARRDC4, ATOH8, ATP6V0D2, BTG2, CBR1, CBR3, CCL3, CCND1, CCNG1, CD300E, CD36, CD5L,
CD72, CERS6, CLPX, CRIP2, CSRP1, CTH, CTSC, CUX2, CYP17A1, CYP26A1, CYP39A1, DDIAS, DDIT4L, DEFB1, DHRS9, DMBT1, DNAJC12, DQX1, DUSP14, EDA2R, ETNPPL, EXOC4, FABP7, FAM234B, FGL1,
FKBP5, FMO2, FMO3, FRZB, GADD45G, GBP2, GBP3, GBP7, GDF15, GLDC, GPX3, GRIA3, GSS, GSTA4, GSTM3, HEXB, HMOX1, HSD17B6, HTATIP2, ICAM1, ID1, ID3, IDH2, IFIT1, IGF2,
IGFBP1, IGFBP2, IL22RA1, ILDR2, IRS2, ISYNA1, ITIH5, KRT23, LBP, LCN2, LEPR, LPL, LUM, LY6D, MBL2, MDM2, MGST3, MID1, MMD2, MMP12, MOGAT2, MPZL1, MTMR11, MUSTN1, MYBL1,
MYC, NIPAL1, NNMT, NPAS2, NQO1, NT5E, NTF3, ORM2, OSGIN1, PCP4L1, PHLDA2, PHLDA3, PLA2G7, PLAC8, PLK2, PLK3, PLPP1, PLPP2, PLS1, POLK, PPARGC1A, PPL, PPP3CC, PRELID2, PRLR,
PROM1, PRRG4, RASGEF1B, RND1, RND2, RSAD2, SAA1, SAA2, SCGB1C1, SDC1, SESN2, SGK1, SIK1, SLC13A3, SLC16A10, SLC16A5, SLC17A4, SLC25A22, SLC34A2, SLC41A2, SLC41A3, SLC51B, SMPD3, SORBS3, SPP1,
SPRR1A, SPTAN1, SRXN1, ST3GAL1, STAT3, SULF2, SULT1A1, SULT1E1, TAGLN2, THEM5, TIFA, TM4SF4, TM6SF2, TMEM43, TMEM62, TMPRSS2, TNFRSF10B, TRIM24, TUBA8, USP18, VCAM1, VLDLR, VTCN1, WSB1, ZBP1,
ZMAT3

Gene list: GSE39752 StreptozotocinSTZ Mm Chip Liver
Study: GSE39752
